CRCGN017_MCF10A.TP53.M_24H:B15
Homo sapiens, Harmonizome dataset Carcinogenome Chemical Perturbation Carcinogenicity Signatures

indole 11.11 um perturbation at 24 h in MCF10A.TP53.M (Carcinogenome)

Set type: small molecule perturbation
Association: gene-small molecule perturbation associations by differential expression of gene following small molecule perturbation
Measurement: gene expression by L1000 assay

Increased expression (12):
- GPER1 (G protein-coupled estrogen receptor 1)
- C2CD2 (C2 calcium dependent domain containing 2)
- SPAG4 (sperm associated antigen 4)
- SLC25A14 (solute carrier family 25 member 14)
- MAST2 (microtubule associated serine/threonine kinase 2)
- IGHMBP2 (immunoglobulin mu DNA binding protein 2)
- NFATC3 (nuclear factor of activated T cells 3)
- LTN1 (listerin E3 ubiquitin protein ligase 1)
- EVL (Enah/Vasp-like)
- TOMM34 (translocase of outer mitochondrial membrane 34)
- MFHAS1 (multifunctional ROCO family signaling regulator 1)
- COQ8A (coenzyme Q8A)

Decreased expression (6):
- TRAPPC3 (trafficking protein particle complex subunit 3)
- CRK (CRK proto-oncogene, adaptor protein)
- ILK (integrin linked kinase)
- MPHOSPH8 (M-phase phosphoprotein 8)
- KIAA0319L (KIAA0319 like)
- HSPA1A (heat shock protein family A (Hsp70) member 1A)
